Organism: Homo sapiens
Source: Harmonizome dataset CMAP Signatures of Differentially Expressed Genes for Small Molecules
Set type: small molecule perturbation
Association: gene-small molecule associations by differential expression of gene following small molecule perturbation
Measurement: gene expression by microarray

Increased expression (99):
- STX5 (syntaxin 5)
- PHKA2 (phosphorylase kinase regulatory subunit alpha 2)
- WNT5A (Wnt family member 5A)
- IFI35 (interferon induced protein 35)
- PLEKHO1 (pleckstrin homology domain containing O1)
- PRSS8 (serine protease 8)
- POLR1B (RNA polymerase I subunit B)
- SEMA3F (semaphorin 3F)
- JCAD (junctional cadherin 5 associated)
- SOWAHC (sosondowah ankyrin repeat domain family member C)
- CDYL (chromodomain Y like)
- ZNF324 (zinc finger protein 324)
- PLXNA2 (plexin A2)
- COX5B (cytochrome c oxidase subunit 5B)
- RPL13 (ribosomal protein L13)
- TMC6 (transmembrane channel like 6)
- BMERB1 (bMERB domain containing 1)
- VPS33B (VPS33B late endosome and lysosome associated)
- CEP104 (centrosomal protein 104)
- ZNF574 (zinc finger protein 574)
- ZNF180 (zinc finger protein 180)
- TRAPPC6A (trafficking protein particle complex subunit 6A)
- SLC12A6 (solute carrier family 12 member 6)
- HOOK1 (hook microtubule tethering protein 1)
- DBNDD1 (dysbindin domain containing 1)
- ATXN3 (ataxin 3)
- EXTL3 (exostosin like glycosyltransferase 3)
- MAST3 (microtubule associated serine/threonine kinase 3)
- SPTBN2 (spectrin beta, non-erythrocytic 2)
- TEAD3 (TEA domain transcription factor 3)
- KIF5C (kinesin family member 5C)
- DPM2 (dolichyl-phosphate mannosyltransferase subunit 2, regulatory)
- ZNF764 (zinc finger protein 764)
- ALMS1 (ALMS1 centrosome and basal body associated protein)
- MRPL57 (mitochondrial ribosomal protein L57)
- SFI1 (SFI1 centrin binding protein)
- IFT27 (intraflagellar transport 27)
- TTC38 (tetratricopeptide repeat domain 38)
- NDUFAF7 (NADH:ubiquinone oxidoreductase complex assembly factor 7)
- VCPIP1 (valosin containing protein interacting protein 1)
- FAM20B (FAM20B glycosaminoglycan xylosylkinase)
- COBL (cordon-bleu WH2 repeat protein)
- PDK2 (pyruvate dehydrogenase kinase 2)
- SPOUT1 (SPOUT domain containing methyltransferase 1)
- MRPS11 (mitochondrial ribosomal protein S11)
- CASP1 (caspase 1)
- ST3GAL4 (ST3 beta-galactoside alpha-2,3-sialyltransferase 4)
- RANGAP1 (Ran GTPase activating protein 1)
- CUL7 (cullin 7)
- CALD1 (caldesmon 1)
- PHKG2 (phosphorylase kinase catalytic subunit gamma 2)
- CLCN3 (Cl-/H+ antiporter 3)
- ARPC4 (actin related protein 2/3 complex subunit 4)
- CDC42EP2 (CDC42 effector protein 2)
- MIA2 (MIA SH3 domain ER export factor 2)
- NKTR (natural killer cell triggering receptor)
- GSDMB (gasdermin B)
- INF2 (inverted formin 2)
- QKI (QKI, KH domain containing RNA binding)
- ZNF358 (zinc finger protein 358)
- ACD (ACD shelterin complex subunit and telomerase recruitment factor)
- MOSPD2 (motile sperm domain containing 2)
- SIM2 (SIM bHLH transcription factor 2)
- SREBF2 (sterol regulatory element binding transcription factor 2)
- STARD3 (StAR related lipid transfer domain containing 3)
- RHOQ (ras homolog family member Q)
- MIA3 (MIA SH3 domain ER export factor 3)
- CA9 (carbonic anhydrase 9)
- TRADD (TNFRSF1A associated via death domain)
- LPCAT4 (lysophosphatidylcholine acyltransferase 4)
- NFIB (nuclear factor I B)
- EPOR (erythropoietin receptor)
- SLC48A1 (solute carrier family 48 member 1)
- MYL4 (myosin light chain 4)
- TAGLN3 (transgelin 3)
- NUMB (NUMB endocytic adaptor protein)
- HEATR6 (HEAT repeat containing 6)
- XYLT2 (xylosyltransferase 2)
- STK11 (serine/threonine kinase 11)
- ENPP1 (ectonucleotide pyrophosphatase/phosphodiesterase 1)
- MRPL52 (mitochondrial ribosomal protein L52)
- TNFRSF25 (TNF receptor superfamily member 25)
- MOB3B (MOB kinase activator 3B)
- NNT (nicotinamide nucleotide transhydrogenase)
- GPALPP1 (GPALPP motifs containing 1)
- PLCE1 (phospholipase C epsilon 1)
- VPS13D (vacuolar protein sorting 13 homolog D)
- AXL (AXL receptor tyrosine kinase)
- IL6ST (interleukin 6 cytokine family signal transducer)
- GOSR2 (golgi SNAP receptor complex member 2)
- DND1 (DND microRNA-mediated repression inhibitor 1)
- ZNF137P (zinc finger protein 137, pseudogene)
- HMOX1 (heme oxygenase 1)
- SETD4 (SET domain containing 4)
- MAPK7 (mitogen-activated protein kinase 7)
- CDK9 (cyclin dependent kinase 9)
- PNISR (PNN interacting serine and arginine rich protein)
- ABCA3 (ATP binding cassette subfamily A member 3)
- ARHGAP19 (Rho GTPase activating protein 19)

Decreased expression (98):
TBL1XR1, DECR2, ATAD5, SH3BGR, UQCC1, SUPT3H, AKR1B1, TMEM183A, WNT10B, TRIP11, USP20, RIN1, STAC, ZNF816, ZNF668, GLT8D2, GLS2, DCTN4, EDIL3, CHST11, MED9, ELAVL2, RNF39, H3C10, CDHR2,
SDC3, SLC16A6, EXOSC1, CIAO3, DNAJC13, CD53, LRRC49, SCAI, PAIP2B, EXOC5, NIPSNAP2, CDC37L1, ISL1, DHX35, RHBDD3, ZDHHC18, FAF1, BCL2L13, IFI44L, IL17RA, MLYCD, SNHG20, ZNF304, LYPD1, TRIM25,
USP18, NUS1P3, DYNC2H1, APIP, GFPT2, GPATCH1, SPATA7, UNKL, PLEKHA2, RARS1, SCIN, MANEA, CDH7, H1-0, LOC730101, PTGFR, NPHS1, DSE, AHR, CUTC, PLGRKT, BANK1, ZNF107, GSR, MOXD1,
DNAJC12, ANG, TUT1, NRAS, XPNPEP3, PGCKA1, SCN1B, GLDC, CYP20A1, CDADC1, H2BC10, CFAP69, CYP27A1, GABPA, NHLRC2, GPATCH2L, COMMD10, CHML, ZMAT3, ANKRA2, TCTN2, GPATCH3, MAGEA6

Gene set: CP-863187-7558
